nemaline myopathy DOID-3191 mouse GSE3384 sample 977
Mus musculus, Enrichr library Disease Perturbations from GEO

Study: GSE3384
Set type: genes differentially expressed in disease samples or models against controls
Resource: http://www.ncbi.nlm.nih.gov/geo/

Up-regulated or higher (379):
Rpl8, Capns1, Cog6, Rps18-ps6, Mt2, Rpl27a-ps4, Gm11847, Chchd10, Psmc6, Anxa11, Hspa8, Hadh, Zfp703, GM19558, Rpl37, Hspd1, Fhl1, Napa, Pnpla2, Pdlim1, Gadd45g, Pdha1, Akirin2, Rpl19, Ncbp2as2,
Kansl2, Tnni1, Irs2, Ran, Myom2, Fxyd1, Rpl34, Ndufa5, Hibadh, Rps23, Col4a1, Pkig, Golga4, Map2k3, H2-Q7, Selenof, H2bc4, Myom1, Rps2, Ahnak, Eid1, Atp2a2, St3gal5, U2af2, Msrb1,
Tmem119, Ubac1, Cox7a2, Ramp1, Serpinh1, Ndfip1, Atp5mj, Ubc, Snapin, Mef2d, Prdx1, Psma2, Mapkapk5, Entpd4, Bag3, Psma7, Cd74, Pdlim3, Rab11fip5, Tmem234, Dock9, Padi2, Serpinb6a, Itgb1, Gys1,
Psmc2, H2-D1, Ak1, Sqstm1, Ergic3, Sem1, Uqcrb, Macf1, Trak1, Ube2v1, Cox7a1, Ubb, Ncor2, Ndufb11, Usp2, Ubap2, Slirp, Eef1a2, Myh7, Cdv3, Sucla2, Gnas, Lims1, Phb2, Ldhb,
Rpl3, Clic4, Ndufab1, Larp4b, Ndrg2, Ptov1, Ugp2, Clip1, Nav2, Sgcg, Gstk1, H2af-ps2, Schip1, Twf2, Lmna, Pde6d, Jtb, Myl12b, Eif4a2, Rpl23a, Oaz1-ps, Nrep, 2310061I04Rik, Slc66a2, Hspb8,
Cox6a2, Rps15a, Mt1, Rab28, Idh2, H3c14, Gas6, Eif3g, Chmp2a, Dbi, Timm17a, Atp1b3, Rpl5, Ppm1b, Pim3, Retreg1, Mrpl27, Acadl, Gm10845, Micos10, Rpl27a, Rnf181, Cisd1, Pabpc1, Psmb6,
Ndufb9, Cystm1, Mdh2, Gm10709, Ddx56, Polr2m, Nr4a1, Sdhd, Bmi1, Mb, Nrap, Atp6v0e2, Sdhb, Aox1, Eef1a1, Uqcrq, Ccn2, Tef, Kpna1, Fkbp4, Ptma, Serinc3, Tpm2, Hspa1a, Vamp5,
Csnk1g2, Ndufs5, Rpl28, Myl2, Ndufb3, Jund, Cox17, Ppp2r5a, Timm13, Pnrc2, Cox7c, Tmed4, Zbtb17, Adsl, Rac1, Ptp4a1, Bnip3, Dcn, Pdhb, Psmb4, Rab5if, Dlst, Psma4, Ckmt2, Hmgn1,
Gtpbp4, Oxt, Slmap, Gm6570, Dbndd2, Smdt1, Flot1, Xirp1, Strn3, Rpl13, Atp5mk, Rps7, Eif4a3, Hspa1l, Rab18, Coq9, Phyh, Bin1, Rps28, Ldb3, Ndufs1, Nfe2l1, GM19286, Pdk4, Gpd1,
Rps6, Sparc, Pla2g12a, Tnnc1, Lrpprc, Gps1, App, Ndufa2, Smad4, Uqcrh, Sumo1, Prdx6, Cdh13, Psmb3, Atp5f1c, Ifitm3, Atf4, Dynll1, Trappc2l, Srpk3, Mgst3, Mapk12, Ndufc1, Cnbp, Stim1,
Art1, Kif1c, Psmb1, Myl3, Tnpo3, Cebpb, Higd2a, Lmo7, Dnajc8, Slco5a1, Ndufa8, Tpm3, Rcan1, Ogdh, Bzw2, Hspa9, Gnpat, Eif3c, Nutf2, Rps27rt, Stmp1, Hsp90ab1, Rmnd5a, Wfs1, Hsbp1,
Cst3, Psmd6, Coq10a, Tradd, Psma6, Csde1, Atp1a2, Tmem14c, Rpl18, Hsph1, Csrp3, Sypl1, Chd4, Park7, Txn1, Vcp, Ybx3, Flii, Atp5po, Limch1, Snrp1c-ps2, Tuba1b, Hspa1b, Nfic, Ndufb2,
Hadhb, Acadm, Isca2, Snrpb, Cops3, B2m, Ndufs3, Rps11, Echs1, Inha, Gdi1, Galnt2, Tnnt1, Trp53inp2, Lpl, Abcf1, Elob, Rps3a1, Gstp1, Dhrs7, Acyp2, Akr1a1, Eif1b, Arf1, Nnt,
Fh1, Prkar1a, Arpc2, Surf4, Myadm, Rps17, Zfand5, Map4, Uqcrc1, Psmd4, Cab39, Mknk2, Uqcr10, Epn1, Cacng1, Psmd14, Dcun1d5, Egln2, Psmd7, Mrpl18, Tpd52l1, Ctnnb1, Hspe1, Pde4dip, Ndufs2,
Lamp1, Lonp2, Rps3, Rhou, Abcb4, Cebpd, Wbp1, Rplp0, Dnajb6, Slc25a11, Gsk3a, Ier3, Ap4s1, Fabp3, Mrfap1, Rpl7a, Fst, Hdac5, Atp5f1a, Amot, Arih1, Abcc9, Sspn, Bcl6, Rpl21,
Rtn4, Ankrd2, Mast2, Uqcr11

Down-regulated or lower (221):
Calm1, Hbb-b2, Ckm, Ybx1, Chad, Col1a2, Ryr1, Nr1d1, Amd2, Or13j1, Map1lc3a, Timm23, Kcnj11, Tab2, Arl3, Ppp1cc, Cckbr, Hdgf, Tnni2, Cd99, Pcbp2, Gpc1, Phka1, Ndufa3, Ppp3ca,
Bpgm, Myh1, 4833439L19Rik, Pgk1, Snx9, Hcn2, Actn3, Aup1, Flot2, Sprr2j-ps, Sar1b, Ca14, Actb, Ndufa7, Alg2, Ank1, Agl, Acta1, Mrpl30, Klhl21, Wdtc1, Dvl1, Cyc1, Med22, Dkk3,
Dhodh, Fastk, Csf1r-ps, Gpx3, Akr7a5, Ppp3r1, Sptbn1, Got2, Gstm1, Rack1, Vps29, Rbm38, Pgam2, Cryl1, Plec, H2-T18, Mfge8, Aimp2, Pcna, Svil, Mef2c, Ptms, Pdcd2l, Ptp4a2, Scn1b,
BC004004, Gatd3a, Pygm, Ubap1, Creb3l1, Tmem259, Ppia, Socs2, H6pd, Arfgap2, Eif3j1, Clptm1, Acads, Ssr3, Gstm3, Galnt1, Morf4l1, Myl1, Aamdc, Bsg, Ilrun, Pgm2, Rpia, Fos, Hcfc1r1,
Sprr1b, Cib2, Sf3a2, Stom, Rraga, Txnrd3, Selenot, Tnks2, Pvalb, Pkia, Rnf10, Spats2, Tmem109, Slc25a4, Slc37a4, Rps10, Tuba1a, Basp1, Tpt1, Vapa, Sgk1, Cops8, Mypop, Tpi1, Smpdl3a,
Aldoa, Srpra, Hbb-b1, Myoz1, Acvr2b, Gcdh, Nudt4, Atp2a1, Tmem205, Adss1, Ldha, Arhgdia, Pcid2, Hap1, Sgta, Copb2, Myh4, Ndufb7, Nomo1, Tpp1, Bhlhe40, Dhrs1, Igfbp6, Aldh1a1, Rhoa,
Htra2, Ctsd, Fth1, Gpr12, Ctnnd1, Hba-a2, Aph1a, Txnip, Phpt1, Casq1, Gnai2, Rbfox2, Psma3, Camk2b, Rpl7, Tnnc2, Cct7, Ghitm, Gapdh, Dnpep, Zfp385a, Dusp1, Mrpl3, Thap4, Timp3,
Mt3, Gng5, Hoxd10, Eno3, Grina, Pfkm, Anapc5, Fkbp1a, Kdg4, Rps26, Sumo3, Ubl3, Pxmp2, Ube2b, Rnasek, Hba-a1, Tnnt3, Reep1, Polr2l, Snta1, Mylpf, Arf5, Il27ra, Cd164, Naxe,
Nt5dc3, Notch3, Vps72, Tob1, Cyfip2, Rpl22l1, Me1, Gpi1, Nadk, Cbfb, Rxrb, Nipsnap2, Zc3h3, BC023829, Ube2l3, Pkm, Tle5, Dcaf12, Ndufa13, Tmem160, Gm12693
